# ABL2

Organism: Homo sapiens
Source: Harmonizome dataset LINCS L1000 CMAP CRISPR Knockout Consensus Signatures
Set type: gene perturbation
Association: gene-gene associations by differential expression of gene A following perturbation of gene B
Measurement: gene expression by L1000 assay

ABL proto-oncogene 2, non-receptor tyrosine kinase. This gene encodes a member of the Abelson family of nonreceptor tyrosine protein kinases. The protein is highly similar to the c-abl oncogene 1 protein, including the tyrosine kinase, SH2 and SH3 domains, and it plays a role in cytoskeletal rearrangements through its C-terminal F-actin- and microtubule-binding sequences. This gene is expressed in both normal and tumor cells, and is involved in translocation with the ets variant 6 gene in leukemia. Multiple alternatively spliced transcript variants encoding different protein isoforms have been found for this gene. [provided by RefSeq, Nov 2009] (NCBI Entrez Gene Database, 27)

Increased expression (250):
SPINK1, IFI27, MX1, CRABP2, IFIT3, GRN, AIM2, TENT5A, CXCL14, ANXA2P2, IFI44L, HSPA1A, S100A10, IL18, JPT1, SERPINB2, ISG15, KRT14, BTG1, HPGD, SLC75A1, CXADR, ANXA2, RNF128, NCK1,
H2BC5, HSD17B2, RRAGC, CCNG2, AHNAK, SCPEP1, SERPINB1, BEX1, KRT17, SCGB2A2, REEP5, TM4SF1, FNDC3B, CAV1, LGALS3BP, MYOF, SULT1C2, MELK, FABP4, TGFBI, HEATR1, KCTD12, SUPV3L1, APOD, IFI44,
HSPB8, AKR1B10, CAV2, TP63, TNFSF10, TRIM22, CFD, STK17A, ADM, HACD3, FGFBP1, DDX21, BST2, RPL36, MVP, IVL, H2AC6, PRPH, TLE1, PTHLH, SPRR1A, SLC39A6, SERPINB5, CSRP2, MAN2A1,
NES, ENPP2, SPRR1B, IFIT1, CA2, PHLDA1, RAB9A, TUBB2A, ACTB, H2BC12, MBNL2, AREG, CDKN1A, IL1RN, MATN2, USP6NL, DKK1, SNX7, GPATCH8, LY6D, GLA, GNS, ARL4A, KLF6, CRK,
EFEMP1, RBM47, COL17A1, SLC38A1, INHBB, PGAM1, RPS17, EEF1A2, RAB1A, PSMD10, CSTA, RUFY3, RBMS1, CA12, ZKSCAN1, IGFBP6, MYO1B, EMP1, TNFRSF12A, STMN2, HNMT, SPINK5, ANXA5, NOTCH2NLA, TCN1,
FZD2, ACTC1, SLC12A2, EDNRB, PELI1, PLK2, RTN4, KRT1, GAL, SPON2, TGFBR3, LGALS4, TOM1L1, HSPA4L, ISG20, DMTF1, TMEM45A, PMAIP1, ZNF430, IGF2BP3, UBB, MYCBP, LHFPL2, SOX9, SWAP70,
CXCL10, COL15A1, XAF1, TPBG, HBP1, SH3GLB1, ATF3, ADGRL2, XIC, ABHD3, SERINC1, SPAG9, SCGB1D2, DSG3, ENAH, H2BC9, TUBB2B, CTSG, LGALS1, TM4SF4, GOLGA8A, FN1, BAG3, CLIP1, ME2,
SCAF11, SLC6A14, GNG12, MGLL, LRRFIP1, OASL, PWP1, ACLY, KLK5, NIT1, MAB21L1, PLAAT3, ASPH, OLFML2A, CASP2, BCL3, ANXA3, ACSL4, CXCL5, DPP8, ITGB4, ARMCX3, NELL1, KIF5B, LAMTOR3,
TAOK3, CPEB1, EIF2S3, RGS5, ARID5B, CCDC68, KRT10, SERPING1, RXYLT1, FGD6, PRSS23, ATP6V1G1, ZBTB43, TBC1D9, SERPINB4, NFE2L2, GUSBP3, SERPINB3, DDIT3, MIR22HG, RABGGTB, CRABP1, TTR, MPZ, CSNK1A1,
MXI1, GADD45A, NFIB, SGCE, BRD2, EGR1, CYB5A, TRIB3, ZMAT3, ARAP2, OAS2, SPRR2B, MRPS30, RSL1D1, SELENOP, ZYX, MED13, CANX, BRD4, S100A11, SERPINB8, RND3, MBOAT7, SOWAHC, PHLDA2

Decreased expression (250):
SCNN1A, WT1, MYH10, EPCAM, MICAL2, GINS1, SLC39A8, RPIA, LAPTM4B, PCP4, BGN, CDC42EP3, PRUNE2, LCN2, ID1, SLC25A11, RNF144A, MAGED1, PCNA, MNAT1, VOPP1, SLC24A3, MUC16, SERPINA1, ODC1,
RNF167, ITM2C, XYLT1, BLTP2, LDLRAD4, SLC44A4, PTGIS, NBL1, RGS1, MSLN, CLDN3, MT1M, CACNA2D2, GCH1, MAP7, MSMB, AEBP1, EPHX1, PTPRD, KCNS3, MTHFD1, NNMT, CLDN10, MCM6, COL1A2,
RARRES1, HS2ST1, GNAS, CDC20, CHN2, POMZP3, H2AX, RFC5, AKR7A2, ASPN, TST, IRS2, LRIG1, DSCC1, AOC1, IDH2, FBXO21, WWOX, SKI, KRT19, CDK8, MB, S100P, PIK3R1, ZCCHC14,
VDAC3, QPCT, ENPP1, INHBA, MLF1, SPOCK2, ACP5, TNFAIP3, ZBTB18, LGR5, ADARB1, STK10, MAP3K5, LMNB1, CASP10, ANPEP, FGFR3, SERPINE2, NUSAP1, LYZ, ADCY2, ATP7B, MAL, SPINT2, ENTPD6,
ESRP1, RRBP1, TRIB2, TRMT5, RAD23B, SLC22A4, NSDHL, NR2F1, INPP5A, CCDC92, MAN1C1, TSPAN4, TARDBP, FAM171A1, CADPS2, PSIP1, CBFB, COG2, CHKB, NRGN, DHCR24, EMX2, CPVL, MRPL57, KRCC1,
PDS5B, RASGRP1, SPARC, CRYM, PDLIM3, NUDCD3, TBC1D31, HGSNAT, ALDH6A1, CHST1, YKT6, IL1R1, SULF1, DDAH1, ALDH3A1, ECM2, GALNT12, TEX30, MGAM, HMGB2, MCM4, SLC26A2, PIP5K1B, HDAC4, SLC37A4,
DNAJC15, NQO1, COPS7A, CLEC11A, KAZN, TOR1A, MAVS, DCK, ADI1, PEX11A, TBC1D16, PRKACB, IFRD2, STAU2, CCL20, TXNDC9, MCM5, NKX2-2, KCNE4, CRISPLD2, TEAD4, INTS6, PHYH, PPM1H, ST6GAL1,
NPY, ROCK2, NUCKS1, CRISP3, CDKN2C, MCM2, THBS2, CRNKL1, AUTS2, DACT1, ACP3, PITPNC1, POLE2, GCHFR, PCCA, KCND3, KPNA3, LUM, TSPYL5, SLC2A4RG, HMGB1, PTGER2, G3BP1, ZNF318, IFT52,
PLCB1, TDP2, GINS2, FTH1, CYP4F3, PXMP2, FOXM1, H2AZ2, HMGN2, HERC2, COL11A1, DGKZ, CPB1, COMP, TAF15, MEIS1, STARD7, NLGN4X, UBR7, DEGS1, WFDC2, HPCAL1, PLXNB1, PELI2, PLN,
SAMSN1, EIF3L, MLPH, CEL, DHFR, SIDT2, HIVEP2, RFC3, ARHGAP6, HAT1, IGLL1, TNS1, SEH1L, KDELR3, USP1, ATG4B, ADH5, EIF4E2, SNRPG, MFHAS1, PDZRN3, DNM3, CCNA2, SDC1, BRCA1

Link: https://ncbi.nlm.nih.gov/gene/27
